Organism: Homo sapiens
Source: Enrichr library L1000 Kinase and GPCR Perturbations
Set type: genes differentially expressed after knockdown, knockout, mutation or overexpression of the named gene
Resource: https://clue.io/

Up-regulated or higher (300):
ABCC9, ADCK2, ADCY10, AMACR, AMBRA1, AMELY, AP3B1, APAF1, APBA1, APBB2, ARB2A, ARHGAP35, ARL2, ARNT, ATF7, ATP10A, ATXN7L3B, AURKC, AVL9, B3GALT1, B9D1, B9D2, BAX, BBS9, BCL2L10,
BLTP1, BMP8A, BTN2A2, CACFD1, CALCOCO1, CAPN5, CASR, CCDC181, CCDC25, CCDC82, CCNK, CDK5R1, CDX2, CEP97, CFAP410, CFAP74, CLCN1, CMA1, COL8A1, CPN2, CRHR2, CTDSPL, CTSS, CUL4A, CYP2B6,
CYP7A1, CYP7B1, DCAKD, DENND2A, DHX57, DISC1, DKFZP434C153, DLG3, DNAAF8, DNAH6, DNAI2, DPYSL4, DRC11, DRC3, DYNC2I1, DYRK1A, DYRK1B, ECSIT, EDEM3, EFNA5, EGF, ELL2, ELP3, EMSY, ENGASE,
EPB41, ERMAP, EXOC7, EXTL1, EXTL3, EYA3, FAM182A, FAT1, FBXL2, FBXO38, FCGR1A, FN3K, FSCN2, FYN, GART, GDF5, GIGYF2, GJC1, GLP1R, GLYR1, GNAO1, GOLGB1, GOLIM4, GPC1, GRIK4,
GRK1, GTF2A1, GTF2IRD1, GVINP1, H1-1, H2AC15, HEG1, HEPH, HEYL, HIF3A, HLA-DRB6, HLCS, HNF4G, HOXA6, HOXB9, HPSE2, HTR7P1, IFT38, IGF2-AS, IGF2R, IGHV5-78, INTS9, JHY, KCNE2, KCNH1,
KCNK15, KCNQ1DN, KDM4A, KDM5B, KHDC4, KIF25-AS1, KLK15, KRTAP5-9, LATS1, LINC00474, LMF1, LOC145678, LOC389906, LOC51145, LRIT1, LRP1, LRP2BP, LRRC36, LUZP2, LZTS1, MAGEL2, MAMLD1, MAN1A2, MAN1C1, MAP2K5,
MAPKAPK5-AS1, MATR3, MBNL1, MCPH1, MED14, MLNR, MOK, MORC3, MPC2, MRAS, MS4A2, MSH3, MTMR8, MUC8, MYOG, NAP1L3, NECTIN1, NEU2, NEUROG3, NFIX, NIPSNAP1, NOX1, NPBWR2, NR1I2, NYX,
OGA, ONECUT2, OR2H2, OR52A1, OTUD7B, PACRG, PAPOLG, PCDHB11, PCDHB3, PCDHGA1, PCYT1B, PDE3A, PEX5L, PFKFB2, PFKFB4, PHF20, PIAS1, PIN4, PIWIL2, PLCE1, PLCG1, PLEKHH3, POFUT2, POLL, POU5F1B,
PPARA, PPP1R2C, PRDM14, PRMT2, PSD, RAB2A, RABL3, RAD17, RALGPS1, RASSF8, RBKS, REEP2, REG1CP, REST, RGS6, RNPS1, ROBO4, RPL23A, RPL27, RPL6, RPL9, RPS10, RUNX2, RUVBL1, RXFP3,
RXRB, S100A4, SCAMP1, SCRN3, SEMA6C, SESN1, SGCB, SIGLEC5, SLC14A2, SLC25A42, SLC2A4, SLC6A2, SOX14, SP3P, SP4, SPACA9, SPEF1, SPRED2, SPRYD7, SRPK1, STAU1, STK11, STK38, SUGCT, SUZ12,
TAS2R16, TBC1D8B, TBX10, TCL6, TESMIN, THRA, THRAP3, TLE1, TLR4, TLR8, TMCC2, TMEM209, TNKS, TNXB, TOMM70, TRAPPC9, TRAV8-3, TRMO, TSC22D3, TSPAN6, TTLL3, TTPA, TUBGCP2, UROD, UTS2,
VAX2, VPS13B, VPS13C, VPS50, WDR25, WDR7, WWP2, ZBP1, ZBTB3, ZBTB33, ZBTB6, ZBTB7C, ZC4H2, ZER1, ZIM2, ZMYM4, ZNF197, ZNF236, ZNF253, ZNF286A, ZNF3, ZNF391, ZNF484, ZNF79, ZSCAN2

Down-regulated or lower (300):
CDC25B, NFKBIB, OR6A2, PRAMEF10, SNAP29, SLC10A3, RECQL4, PRMT2IP, PCDHB17P, NUP188, ERC2-IT1, RNF17, PDPR, EIF1, TAS2R14, EDDM3A, PDE6H, DRD2, KIAA1654, LGALS13, ZNF287, HSD3B1, ZW10, HTR1F, C14ORF56,
KRT85, GABRR1, SYNJ1, CACNG5, CHAF1A, IL12A, PGLYRP4, IFT25, DSCR4, GNB5, FSTL4, ZNF639, LGALS4, DENND6B, AIPL1, GAN, EGR4, TIMP1, OR2J2, NOL12, FETUB, KEAP1, DCAF15, FANCA, MAU2,
KCNC4, LPAR2, DNAH2, CRYBB3, RFPL2, ELL, TTLL5, SBNO1, NPFF, KIAA0509, AFG2B, MYT1, KRT36, CCDC87, SPTLC3, OR5I1, MBOAT7, GPATCH4, PRMT8, IFNB1, MTMR10, ULK4, ESS2, RPL23AP32, H2AP,
POLR2D, LPAL2, GRIA4, CRISP1, RPS12, TRPC3, DUS2, NRDE2, NKIRAS2, ITFG2, BUB1, KCNJ14, NUP88, INSL6, LINC00588, NUP85, FAM106A, ADRB1, GPR75, CETP, GDNF, ZNF235, ADAMTS8, CLEC4M, MTNR1A,
ALOX12P2, SUGP1, TGFB1, ZNF280B, PGP, PLEKHM2, GLI2, NR6A1, WSCD2, TES, RFPL1, TCP10L, THAP7, FAM76A, CDT1, HES2, SLC18A1, RNH1, KRT32, MIA2, BTBD7, MRPL19, TRPC2, BCL2, DPF3,
TROAP, CRYGA, SLC19A4P, FLJ11292, NAG18, SLC66A3, LOC100131510, MOS, SSUH2, CLDN11, PRICKLE3, MTCL2, AAK1, SENP5, KIAA0087, IER3, JAK3, AP4S1, ZNF695, DOCK5, GRIK1, CDC25C, GRIN2B, EXOC6B, FRMD8,
HERC2P3, HMG20B, LOC100134713, RREB1, MEAK7, SDC1, URB1, ZDHHC3, ACAT2, LHCGR, CCND3, AKAP3, MAPK1IP1L, GARNL3, LINC00328, OR2H1, TRPM3, PCDHGA11, SLC35A2, MYO9B, FAABTP, NOL10, EPS15L1, PITPNM3, LOC647070,
SLC6A5, RECQL5, TIMELESS, ZNF460, MGAT5, SMAD5-AS1, BTN2A3P, MTNR1B, SLC35F2, WRNIP1, PVT1, TCHH, ZP2, GRK4, MCFD2, CYP19A1, BUD31, ACRV1, CYP2U1, GPX5, MT4, PACC1, TRAIP, PRAMEF12, KRTAP2-4,
ATG10, ALOXE3, JMJD6, KRT84, RRP8, HEXA-AS1, TPRKB, LAMB4, FBXW4P1, TOP3A, TMEM127, BICDL1, SLC7A4, KIF2C, KLHL35, DDR1-DT, SLCO1A2, H2AX, GRTP1, HIC2, BCL3, ARL4D, PUF60, H1-6, KLHL28,
GPLD1, OR3A1, NPY2R, ZIC4, DCAF4, SH3TC2, NOX3, OR2B6, KRT35, NEIL3, TRAF2, CAPN10, CALCR, TAAR2, MYO16, DDX49, PSG11, CES1, SLC13A4, ZNF205-AS1, CYP2A7P1, KCNB2, FZR1, MADD, NCAPH2,
NAALADL1, SACM1L, CDKN2D, RNF167, MASP1, DGCR8, UNC93A, ABCA4, IFNA2, ZNF839, WNT16, TP53AIP1, MRE11, IFNW1, ZSWIM1, CAPN11, LOC441204, ZNF142, ACTR3, GPR45, SH3BP2, CFL1, PAX9, HS3ST3B1, TBX1,
ELK4, SLC9A7, GRM6, DLX4, CSPG5, TOP3B, KLHL22, LINC00574, TBL1Y, DERA, NFATC1, KCND1, TIPARP, SH3GL1, KNL1, COQ8B, RNF31, WDR4, ZNF280A, SCGB1D2, LOC100507164, IPPK, CHRNB3, RBM34, TAS2R7

Gene set: MOK knockdown 96h HT29
